Organism: Homo sapiens
Source: Enrichr library LINCS L1000 Chem Pert
Set type: genes differentially expressed after treatment with a drug or compound
Resource: https://clue.io/

Up-regulated or higher (64):
ACTL7B, ACTL8, ADAM17, ADAR, AGRN, AK2, ALG12, AP3D1, API5, ARF6, ARMH3, ASAP2, ATXN2L, B9D2, BCL2L10, C11orf71, CACNA1G, CACNB2, CAPG, CBLL1, CCL5, CD47, CEBPD, CELSR3, CGREF1,
CHRNG, CLN5, CSNK1G1, CTTN, DENR, DERA, DKK3, EFCAB11, EFHC2, EHMT1, EIF3M, EPAS1, ESD, F9, FAM234B, GJD2, GREM2, HCN2, HLA-DRB4, IL27RA, KIAA0753, KIF14, KRIT1, KRT84, MFNG,
MIS18A, MISP, MLEC, POU5F1P4, PRCP, SGCB, SKP1, SLITRK2, STAT1, STK10, TCF12, TSKU, WDR83OS, ZWILCH

Down-regulated or lower (126):
- ACTR5 (actin related protein 5)
- ADH5 (alcohol dehydrogenase 5 (class III), chi polypeptide)
- AKAP13 (A-kinase anchoring protein 13)
- AKR1B1 (aldo-keto reductase family 1 member B)
- ALDH9A1 (aldehyde dehydrogenase 9 family member A1)
- AMPH (amphiphysin)
- ATP2B2 (ATPase plasma membrane Ca2+ transporting 2)
- ATP2C1 (ATPase secretory pathway Ca2+ transporting 1)
- ATP6V0E1 (ATPase H+ transporting V0 subunit e1)
- ATP8B2 (ATPase phospholipid transporting 8B2)
- B3GALT1 (beta-1,3-galactosyltransferase 1)
- BATF (basic leucine zipper ATF-like transcription factor)
- BTD (biotinidase)
- BTF3P11 (basic transcription factor 3 pseudogene 11)
- C5 (complement C5)
- CASP1 (caspase 1)
- CAT (catalase)
- CD320 (CD320 molecule)
- CD4 (CD4 molecule)
- CD40 (CD40 molecule)
- CDHR1 (cadherin related family member 1)
- CEACAM5 (CEA cell adhesion molecule 5)
- CENPN (centromere protein N)
- CNOT4 (CCR4-NOT transcription complex subunit 4)
- CNTN1 (contactin 1)
- CTNND1 (catenin delta 1)
- DCAF11 (DDB1 and CUL4 associated factor 11)
- DHRS2 (dehydrogenase/reductase 2)
- DNAH9 (dynein axonemal heavy chain 9)
- DSG2 (desmoglein 2)
- DTL (denticleless E3 ubiquitin protein ligase adapter)
- DYNC1LI2 (dynein cytoplasmic 1 light intermediate chain 2)
- EDA2R (ectodysplasin A2 receptor)
- EED (embryonic ectoderm development)
- EHBP1 (EH domain binding protein 1)
- ELOVL6 (ELOVL fatty acid elongase 6)
- ERC2 (ELKS/RAB6-interacting/CAST family member 2)
- ERGIC3 (ERGIC and golgi 3)
- FGA (fibrinogen alpha chain)
- FRS3 (fibroblast growth factor receptor substrate 3)
- FXR1 (FMR1 autosomal homolog 1)
- GFRA2 (GDNF family receptor alpha 2)
- GRID2 (glutamate ionotropic receptor delta type subunit 2)
- HADHA (hydroxyacyl-CoA dehydrogenase trifunctional multienzyme complex subunit alpha)
- HDGFL3 (HDGF like 3)
- HLTF (helicase like transcription factor)
- HNRNPH2 (heterogeneous nuclear ribonucleoprotein H2)
- HTR3A (5-hydroxytryptamine receptor 3A)
- IDH2 (isocitrate dehydrogenase (NADP(+)) 2)
- ITCH (itchy E3 ubiquitin protein ligase)
- ITGA8 (integrin subunit alpha 8)
- JPT2 (Jupiter microtubule associated homolog 2)
- KCNJ12 (potassium inwardly rectifying channel subfamily J member 12)
- KERA (keratocan)
- KNOP1 (lysine rich nucleolar protein 1)
- KRT31 (keratin 31)
- LMF2 (lipase maturation factor 2)
- LSM14A (LSM14A mRNA processing body assembly factor)
- MAP2K3 (mitogen-activated protein kinase kinase 3)
- MARS1 (methionyl-tRNA synthetase 1)
- MDN1 (midasin AAA ATPase 1)
- MMP2 (matrix metallopeptidase 2)
- MSX1 (msh homeobox 1)
- MYO1F (myosin IF)
- NCK2 (NCK adaptor protein 2)
- NQO2 (N-ribosyldihydronicotinamide:quinone dehydrogenase 2)
- OGT (O-linked N-acetylglucosamine (GlcNAc) transferase)
- OLFML2B (olfactomedin like 2B)
- OR10J1 (olfactory receptor family 10 subfamily J member 1)
- PHGDH (phosphoglycerate dehydrogenase)
- PLOD2 (procollagen-lysine,2-oxoglutarate 5-dioxygenase 2)
- PLP1 (proteolipid protein 1)
- PLPBP (pyridoxal phosphate binding protein)
- PLS3 (plastin 3)
- PLSCR2 (phospholipid scramblase 2)
- PLSCR4 (phospholipid scramblase 4)
- PLVAP (plasmalemma vesicle associated protein)
- PLXDC1 (plexin domain containing 1)
- PLXNA1 (plexin A1)
- PLXNB1 (plexin B1)
- PMS2P5 (PMS1 homolog 2, mismatch repair system component pseudogene 5)
- PODXL (podocalyxin like)
- POLR2J (RNA polymerase II subunit J)
- POLR3F (RNA polymerase III subunit F)
- POP5 (POP5 ribonuclease P/MRP subunit)
- PPP1R14B (protein phosphatase 1 regulatory inhibitor subunit 14B)
- PRX (periaxin)
- RFPL2 (ret finger protein like 2)
- RFX1 (regulatory factor X1)
- RIMS2 (regulating synaptic membrane exocytosis 2)
- RNASEH2A (ribonuclease H2 subunit A)
- RPL18 (ribosomal protein L18)
- RPL31 (ribosomal protein L31)
- SERPINB13 (serpin family B member 13)
- SERPINB3 (serpin family B member 3)
- SIKE1 (suppressor of IKBKE 1)
- SLC17A2 (solute carrier family 17 member 2)
- SLC22A1 (solute carrier family 22 member 1)
- SLC22A5 (solute carrier family 22 member 5)
- SLC27A3 (solute carrier family 27 member 3)
- SLC29A1 (solute carrier family 29 member 1 (Augustine blood group))
- SLC30A10 (solute carrier family 30 member 10)
- SLC35E1 (solute carrier family 35 member E1)
- SLC35E2A (solute carrier family 35 member E2A (pseudogene))
- SLC38A6 (solute carrier family 38 member 6)
- SLC38A7 (solute carrier family 38 member 7)
- SLC3A2 (solute carrier family 3 member 2)
- SNAPC3 (small nuclear RNA activating complex polypeptide 3)
- SNCA (synuclein alpha)
- SOD2 (superoxide dismutase 2)
- SPINK2 (serine peptidase inhibitor Kazal type 2)
- SPN (sialophorin)
- SPPL2B (signal peptide peptidase like 2B)
- SQLE (squalene epoxidase)
- SRC (SRC proto-oncogene, non-receptor tyrosine kinase)
- SRGN (serglycin)
- SRPK3 (SRSF protein kinase 3)
- SSTR3 (somatostatin receptor 3)
- ZNF10 (zinc finger protein 10)
- ZNF821 (zinc finger protein 821)
- ZNF83 (zinc finger protein 83)
- ZNF93 (zinc finger protein 93)
- ZNHIT1 (zinc finger HIT-type containing 1)
- ZPBP (zona pellucida binding protein)
- ZRSR2 (zinc finger CCCH-type, RNA binding motif and serine/arginine rich 2)
- ZSCAN12 (zinc finger and SCAN domain containing 12)

Gene list: CPC006 SNGM 6H-BRD-K12184916-0.63
